Zebrafish scgs bb affiliated references, PMC4862167 (Table1)
Homo sapiens, Enrichr library Table Mining of CRISPR Studies

Study: PMC4862167
Set type: hits from tables of published CRISPR screens

Genes (25):
PCARE, NIN, CEP41, BBS5, STIL, NEK2, BBS12, GMNC, BBS10, MKS1, AHI1, KIF7, NINL, CEP131, DISC1, TTK, RAB11A, CEP83, POC1B, RP2, SASS6, SDCCAG8, CEP290, CEP164, YAP1
